Primidone-750 mg/kg in CMC-Rat-Liver-3d
Rattus norvegicus, Enrichr library DrugMatrix

Set type: genes differentially expressed in rat or human cells and tissues after a compound
Resource: https://ntp.niehs.nih.gov/drugmatrix/

Up-regulated or higher (293):
Abcb11, Abcb6, Abcc3, Acaa1b, Acaa2, Acads, Acadvl, Acox2, Acsl3, Acsl4, Acy1, Aifm1, Ak3, Akr1a1, Akr7a3, Alas1, Aldh6a1, Amfr, Aox1, Apoa1, Apoa2, Apol9a, Arhgap21, Asgr2, Atp5f1c,
Atp5f1d, Atp5mc1, Atp5po, Azgp1, Babam2, Baz1b, Bckdhb, Bkgd, Bnip3l, Bola1, Bpnt1, Bsg, C18h18orf32, Cavin3, Ccs, Cdh1, CES5, Clk4, Clpp, Clu, Cmbl, Cmtr1, Cog2, Col18a1, Cops4,
Copz1, Cox18, Cox19, Cpn1, Creg1, Cyb5a, Cyp2c6, Cyp3a18, Cyp3a23-3a1, Cyp51, Dctpp1, Dcxr, Ddc, Decr1, Diaph1, Dnajb9, Dnajc15, Dnajc3, Uox, Dpp4, Dram2, Dus1l, Eef2, Eif2s1, Eif4a1,
Enpp3, Epb41l5, Ephx1, Erlin1, Esd, Etf1, Ethe1, Exosc5, Fahd2a, Fbxw5, Fdft1, Fgf2, Fh, Fkbp11, Ftcd, Furin, G3bp2, Gc, Gda, Glyatl2, Grpel1, Gsr, Gsta2, Gstm1, Gsta3, Gstp1,
Gstt3, Haao, Hbs1l, Hmga2, Hmgn1, Hprt1, HSD3B, Hspa5, Hspa8, Hspe1, Ifit1, Ifit2, Ifit3, Igfbp2, Immt, Irf7, Isyna1, Itpa, Itpr3, Ivd, Kgd4, Khk, Kifc1, Lamp1, Lman1,
LOC100125365, Man2c1, Marchf6, Mcrip2, Mif, Mpnd, Mpst, Mrpl14, Mrpl16, Mrpl28, Mrpl30, Mrpl32, Mrpl9, Mrps12, Mrps23, Mrps35, Msrb1, Mterf4, Mvd, Mvk, Myh9, Napa, Naxe, Ndufa10l1, Ndufa5,
Ndufb10, Nf1, Nlgn2, Nop9, Nqo1, Nsun2, Oas1k, Oasl, Odc1, Orm1, Pah, Parp16, Pbld1, Pcca, Pck1, Pdia5, Pfdn1, Pgcka1, Pgrmc1, Phlda3, Pitpnb, Pmpca, Pmvk, Pnpla2, Pnpt1,
Pold4, Ppa1, Ppcs, Ppp1ca, Proc, Psma4, Psma5, Psma6, Psmb10, Psmb3, Psmb7, Psmc2, Psmc4, Psmd13, Psmd3, Psme4, Puf60, Pxmp2, Rab11a, Rab5if, Rarres2, Rbbp7, Rbis, Rbp1, Rcl1,
Reep6, Retreg1, Retsat, Rexo2, RGD1561181, RGD1564906, Rnf114, Rnf139, Rpl10, Rpl10a, Rpl12, Rpl21, Rpl32, Rpl39, Rpl6, Rps10, Rps11, Rps15, Rps17, Rps3a, Rps6, Rpsa, Rsad2, Samd9, Samm50,
Sar1b, Sdf2l1, Sdf4, Sds, Selenbp1, Selenow, Serp1, Serpina10, Serping1, Sf3b2, Slc22a1, Slc22a18, Slc25a25, Slc39a4, Slc6a1, Son, Spc24, Spcs3, Ssr2, St3gal6, Stap2, Stat2, Stat3, Stbd1, Stmn1,
Stt3b, Taldo1, Tbca, Tbce, Tcea3, Tcp1, Tfrc, Tgoln2, Timm10, Timm13, Tmed7, Tmem126a, Tmem14c, Tmem218, Tmem256, Tmem53, Tmt1a, Tpsb2, Trappc1, Trex1, Tsku, Tst, Ttc1, Tubb4b, Txn1,
Ube2l6, Ubl3, Ubl4a, Ugdh, UGT1A6, Uqcrh, Urah, Use1, Usp18, Usp3, Usp5, Uxt, Washc3, Wbp1l, Wdr11, Wdr18, Yipf1

Down-regulated or lower (307):
Aadat Abca8a Acadl Acadm Acly Acox1 Acsl1 Acta2 Adh1c Adhfe1 Adipor2 Adtrp Ahcy Aif1 Akr1c14 Akr1d1 Alas2 Alb Amacr Ang Apcs Apoa5 Apoc1 Apoe Araf
As3mt Asgr1 Tat Atp5f1a Atp5mc2 Atp5mf Atp5pb Atp6ap2 Avpr1a Baat Bcas2 Bri3 C1galt1c1 C1qa C1qb C1qc C1s C2 C3 C4bpa C4bpb C9 Ca3 Calm2 Carhsp1
Ccdc80 Ccl6 Cd302 Cd74 Cdc50a Cdh17 Cdo1 Cela1 Cept1 Ces1c Ces1e Cfi Chka Chpt1 Cib1 Cideb Cisd1 Cisd3 Clec4f Clp1 Comt Cops9 Cox5a Cp Cpb2
Cpq Crym Csad Csrp1 Cth Ctsc Ctsh Ctsl Ctss Cycs Cyp1a2 Cyp2c11 Cyp2e1 Cyp4f6 Cyp7a1 Degs1 Depp1 Dgat2 Dhtkd1 Dio1 Dnase1l3 Dpys Dstn Dusp11 Dynlt3
Eci3 Eef1b2 Ei24 Enpep F10 Fabp1 Fabp7 Fads1 Fads2 Fasn Fbp1 Fcgrt Fetub Fgb Fmo1 Fmo5 Fth1 G0s2 G6pc1 Gars1 Gbe1 Gck Gckr Gdi2 Gjb1
Glod5 Glul Gnmt Gnpnat1 Grn H1f0 Hacd2 Hacl1 Hadh Hao2 Herpud1 Hibadh Hmgb1 Hnrnpk Hp Hrg Hsbp1 Hsd17b10 Hsd17b2 Hsd17b6 Hsd3b7 Htra1 Icam1 Id2 Ifngr1
Igfbp3 Inmt Inpp5d Insig2 Isca2 Itih3 Itm2c Jtb Pnp Klkb1 Kynu Lamp2 Lcat Ldha Ldhal1 Lipc LOC120101643 LOC498277 LOC685548 Ltap1 Lypla1 Lyve1 Macroh2a1 Mal2 Maob
Mbl1 Mdh2 Mgat4b Mgst1 Mpc1 Mrpl27 Mtarc1 Mtarc2 Mtch2 Ndfip1 Ndufa3 Ndufb7 Ndufs7 Ndufv2 Nit2 Nlrp6 Nme2 Nnt Nptxr Nrep Nsdhl Nudt4 Oaf Os9 Otc
P4hb Papolb Pdia3 Pecr Pemt Pgrmc2 Pigr Pkdcc Plcg1 Plg Pnrc1 Pnrc2 Pc Pon1 Pon2 Ppdpf Ppp1cc Ppp1r3c Prdx1 Prdx2 Prdx4 Prelid1 Prodh2 Prph Pttg1ip
Rack1 Raly Rdh7 RGD1565157 RGD1565889 Rida Rnase4 Rnls Rpl23 Rpl29 Rps19 Rps20 Rps5 Rps8 RT1-Da Scp2 Sdc2 Sdhb Sdhd Selenop Serpina3c Serpina3m Serpina3n Serpind1 Sert1
Sft2d2 Shmt2 Sigmar1 Slc10a1 Slc16a1 Slc25a3 Slc25a30 Slc27a2 Slc2a2 Slc34a2 Slc37a4 Slc6a13 Slco1a1 Slco2b1 Smad5 Smim14 Smpd1 Snrnp25 Snrpel1 Snw1 Sod1 Sparc Spp2 Srd5a1 Stac3
Stard10 Stmp1 Sub1 Sult1a1 SULT1C1 Sult1e1 Sult2a1 Sypl1 Timm23 Tm4sf4 Tmbim6 Tmed2 Tmem150a Tprg1l Tpt1 Tram1 Tsc22d1 Tspan12 Ttc13 Ttn Txndc12 Tyrobp Ugp2 Ugt2b15 Upb1
Uqcrc2 Urod Vkorc1 Vtn Ybx1 Zfand6 Zfyve21
